# GSE199541_2_v_5_mbd2_mouse

Organism: Mus musculus (genes given as human orthologs)
Source: Harmonizome dataset RummaGEO Gene Perturbation Signatures
Set type: gene perturbation
Association: gene-gene perturbation associations by differential expression of genes across RNA-seq samples from NCBI GEO
Measurement: gene expression by RNA-seq

wt es derived neural progenitor cells wild type neuronal vs mbd2t es derived neural progenitor cells mbd3 ko + neuronal (RummaGEO, )

Increased expression (344):
PURA, DYSF, CHST4, LPAR2, C19orf33, AEBP1, CC2D1B, TMEM200B, NFKB2, GLMP, TMT1B, ASPRV1, MGAT4A, VGLL3, SPTLC2, SNX9, SLC4A11, SOX8, IQGAP1, SEMA4A, CEP85, TAP1, PPFIBP2, SACK1G, ITPK1,
UGDH, EXOC3L4, PRRT3, CARD10, EOMES, ASPG, PHF13, ITGB7, CAPNS1, SIK1, STING1, POLDIP3, CRISPLD1, NEK6, B4GALT1, CLEC2L, MX1, FAM161A, CDCP1, IGF2BP1, MLEC, STAT6, LAMP1, TBC1D2, TMEM59L,
MCPH1, PARD6B, KLF16, TEX15, SLC45A4, DOCK6, GRN, ANKRD45, FGD5, FBLN7, SLC7A8, ARHGEF1, CD37, FLVCR2, TRIM16, DHX33, TP53INP1, ZDHHC18, TMCC3, STEAP4, KANK2, NID2, PTK2B, KCNT1, PIP4K2C,
OBSCN, KIF1C, GLUL, SLC26A2, PRR13, GALNS, USP53, CPT1C, COBLL1, CARMIL1, RIPK4, ADCY7, PLA1A, ENG, RNF6, ITGA9, TEK, S1PR2, RALBP1, NHSL3, TCHH, TJP2, NCOA4, CDC42BPG, RBMS1,
ATF3, WDR1, TOR1AIP2, ANXA6, RYR1, IRF9, SCARA3, SH3BP5, TNS4, TTYH2, SLC4A2, EFR3A, NEURL1, ACACB, KIF26A, SEPTIN9, INSYN1, ESPNL, GAS6, STAT1, TRPV2, ATL3, ITPR3, ACTN1, RRBP1,
H3C13, IRF7, DDX21, UBXN8, FOXO4, CAVIN1, SYNE3, TGFA, SLC5A6, KREMEN2, SLC16A9, TPBGL, DNAJC21, IRAK3, SLC13A4, TAPBP, SQSTM1, NCKAP1, MYO1C, MAPK14, SEC61A1, REST, INF2, SFT2D2, TPRN,
RIN1, PNPLA2, SLC25A42, HCN2, MYO7A, THOC5, KCND1, MARVELD3, TLN1, TCP11, CHST13, NAT10, MAP7D2, AMZ1, PRR5, TNIP1, MFSD12, NUPR1, VTCN1, LRRN4CL, MBNL3, FADS6, RELL1, ACE, DHX16,
BSPRY, MGAT4B, GSDMD, FMNL3, TM9SF1, CDYL2, SLC7A7, XK, MBOAT7, LRP10, TRIM71, RAB15, PPTC7, ITIH4, FRMD7, IL6R, LMNA, CGNL1, LIAT1, ANXA2, UCP2, RASSF5, TRAF7, CGN, MYH7B,
TNFRSF13C, WTIP, OSBPL10, CPN2, SRD5A3, DNM2, CDH24, MBD2, PACSIN2, ARAP1, PAQR7, SAMD7, LCP1, RHBDF2, TATDN2, XYLB, IFIH1, NUB1, F2RL1, TNNT3, MELTF, TMBIM6, ZNF641, VWCE, FRMD8,
MAFK, ITSN2, SNX18, TMEM140, SHC1, ZNF518A, AK3, CMTM3, PPL, ADAP2, ETV3, MTMR7, HTR1D, TNNI2, ATG16L2, PACSIN1, HR, FOXN2, ZNF655, CLN8, NR6A1, SLC22A3, CNN2, GPRC5A, LXN,
SLC44A1, MORC4, NEURL1B, BTBD10, SMPD4, CHD5, PARP14, MTMR12, ADH7, ILRUN, ADGRE5, IL2RB, TMEM238, ZFYVE28, LETM1, KIFC3, TAP2, RIPK1, SMYD1, BDKRB2, CHUK, FAM3C, SOD3, HSPB8, SOWAHB,
LIF, PDE4A, PKP3, ACTA1, PDGFA, DNAJC5G, SBSN, THBS4, BEND4, MAN2A1, PRMT2IP, ZKSCAN7, CDS1, ARID3A, CEBPA, CRYBG1, KLF4, SCN1B, SLC66A1, MYOF, LRRC15, VWA7, MYOD1, PAK6, NCKAP1L,
LGALS8, TMTC1, ITGB4, SERPINE2, SLC25A10, CALD1, GATA2, TEX10, ANGPTL8, ESRRB, MALL, RAB11FIP1, LIMA1, TEX2, GAS2L1, PC, PLCXD1, DNAJA2, B4GALT5, NIBAN1, ISYNA1, RIN3, EXD1, MCU, KLHL21,
NOTUM, CTDSPL, MNMIP1, ADAP1, PEDS1, PARP12, TGFB1, GSN, TMEM79, C5orf22, TPCN1, ACOT11, AP1G2, DIAPH1, SLC5A5, UBE2Z, PARP4, LAPTM5, KHDC3L

Decreased expression (247):
HES6, MSN, HNRNPH3, TMEM123, HMGB3, JAM3, NDNF, GALNT18, SIKE1, RIC3, HNRNPA1, PAX3, RPGR, ABCD2, RGS2, SH3BP2, EIF3F, HOXD4, BCHE, SYNDIG1, POU3F3, FRZB, MMACHC, SEPHS1, EMILIN2,
FGFBP3, TPPP3, ARMCX3, PACC1, DLL1, HOXB6, IRX5, DRD2, ZBTB17, OLFML3, ARB2A, ZNF454, PHYHIPL, ZNF22, KLHL9, STMN3, KHDRBS3, HMGCR, RACGAP1, ASCL1, BNIP3, FBXO16, ZFP2, PGAM1, CASP3,
HOXB5, NREP, TUBA1A, TTLL4, PAX7, ZNF2, RAB39A, TPI1, MACROH2A2, CCDC60, TMEM132C, MYCL, GJA1, NCKAP5, MTFR1, HEY1, CNN3, SYT2, STK39, SDC2, TADA1, PAX6, ENOX2, IGFBP2, LEMD1,
CXCR4, PRKAR2B, PTPRN2, PSIP1, BTBD17, PROM1, PPP2CA, RGS20, TMEM80, SPATA7, EZH2, ID2, MAPK11, MMAB, DDX25, ZNF189, MSANTD3, KCNH2, SP8, MYCBP2, GUCY1A2, GTF3C6, SOX3, AP1M1, DTNA,
IVNS1ABP, SMARCE1, STK32A, RCN2, MYCN, PDE1B, E2F2, RHPN1, HNRNPLL, PPP1R1A, FLVCR1, FEZ1, EPDR1, MSX1, H1-10, ANKZF1, NICOL1, TMPRSS15, POU3F4, HOXB4, ALDH18A1, AP3B2, DTX4, ATP6V0E2, CYP51A1,
CFAP418, CKB, TMEM47, VIT, AKR1E2, MACIR, C15orf61, USP3, EID2B, TTC23, MSI1, SAXO6, CSPG5, MID1IP1, CCND2, DDX39B, UBE2E2, PKM, ST6GALNAC3, RAB28, EMC10, TDRKH, AIDA, TUBB, GPR45,
TRIM9, B3GAT3, ITGB8, LSS, SERF1B, DNAJB4, TEAD2, HOMER3, NPPC, LGR4, MAP2K6, TFRC, METTL9, EIF4E3, PLK3, CDC25B, FGFR3, PTGR3, UNC5A, STK17B, BOC, TTC8, BCAN, BIVM, LIN52,
ZNF575, MPPED1, CDH7, HOXD3, AIG1, OBI1, PHF6, POLR3GL, DCK, FAM181B, PTBP2, MFNG, STMN1, FAM181A, HMGCS1, NABP2, SQLE, INTS12, CA11, DLL3, RAB31, IFT81, BNIP3L, LRRC36, GAP43,
PIP4P2, PYCR1, SKAP2, ANP32A, CA14, IRX3, NUAK2, FUBP1, SLC7A11, HOXA4, TCEAL1, ACSL3, MBD3, CCDC174, CDH8, NRARP, HES5, TUBGCP2, TSPAN13, SGCB, VAT1L, E2F1, UHRF2, DUSP23, EIF1B,
PPT1, B3GNT5, ZFP37, IDH1, ZBTB18, GPT2, PTF1A, SCOC, PIGC, SFXN1, VIM, SAP30, INTS6L, SPSB4, GLDC, EYA4, GNAI1, RGS16, OPN3, PARP1, TRIQK, CYP46A1

Study: GSE199541
Link: https://rummageo.com/term-search?q=GSE199541
